# LYPLA2

Organism: Homo sapiens
Source: CM4AI KOLF21J CRISPRi Gene Perturbation Atlas, Harmonizome

Up-regulated genes (211):
A4GALT, ABCC4, ABCC6, ABHD10, ACSL5, ADAD2, ADAM20, ALG10B, ALG12, ALX4, ANKLE1, ANKRD34A, ANKRD62, APOA2, AQP1, ARHGAP15, ARL5A, ARRDC5, ASCL3, ASPA, ATP5F1B, B3GALT2, B3GNT6, BATF2, BAZ1A,
BCAT2, BEND2, BLK, BLTP1, BRK1, C1QL4, C4orf17, C6orf58, CA9, CAMK1G, CAMK2B, CATSPERZ, CCDC198, CCL27, CCNB3, CD163L1, CDH20, CFAP97, CHRNB3, CHRND, CHSY3, CHTF8, CLDN2, CLDN3, CLEC12A,
CLIP4, CMAS, CMTM6, CTSL, CX3CR1, CXXC4, CYP2C9, CYP4F12, DDIT4L, DLK2, EBF2, EBI3, EDRF1, EFCAB9, ELL3, EXTL1, FAAP100, FAF2, FAM216B, FAM9B, FCAR, FGF17, FGF8, FGR, FITM1,
FREM1, FRMPD1, FSHR, FZD1, GALR3, GBP4, GGN, GJB1, GLT6D1, GPATCH8, GPBAR1, GPR12, GRIP2, GRK7, GSTT2B, H3C8, HHEX, HSPB9, HUS1B, IFNK, IGFBP7, IGIP, IL19, IL23R, IRAG2,
ISL1, KCNA5, KCNC4, KCNK9, KL, KRTCAP3, LCP2, LDLRAD1, LGR6, LRRC10B, LYPLAL1, MAB21L2, MDFIC2, MICAL2, MIP, MKRN2OS, MLIP, MOGAT3, MRLN, MRPS18B, MSX2, MUC16, MUSK, MYF6, MYO7B,
MYOCOS, NANOS3, NIPAL4, NOP53, NPIPA8, NR2C2, NSG2, NXF2, OLIG1, OOSP3, OR10A2, OR10A4, OR2L2, OR5A2, P2RY2, PAX6, PAX9, PCDHAC2, PCDHB12, PCDHB6, PDCL, PDE6A, PKD2, PLA2G12B, PLGLB2,
PNKD, PPEF2, PROC, PRODH2, PROM1, PRR23A, RBFA, RBM15B, RD3, RHCG, RHEX, RNF31, ROBO4, RPS6KA1, RSPO1, RTN4R, SATB1, SBK3, SERPINA12, SERPINB5, SETD9, SF3A1, SIGLEC14, SLC10A6, SLC24A1,
SLC25A21, SLC26A9, SLC39A7, SLITRK1, SMIM31, SNX27, SPAG8, SPDEF, SPMAP2L, SRSF11, STARD6, SYCP2, TACSTD2, TAL2, TCF21, TESC, TEX12, TLR4, TM4SF20, TMEM134, TMEM135, TMEM215, TMIGD3, TNFRSF19, TRHR,
TRPM5, TSPAN8, USP12, VWA3B, WFDC10A, WFDC8, ZC3H11B, ZNF250, ZNF257, ZNF419, ZNF556
